Organism: Homo sapiens
Source: Harmonizome dataset Tahoe Therapeutics Tahoe 100M Perturbation Atlas
Set type: drug perturbation
Association: gene-drug perturbation associations by differential expression of gene following drug perturbation
Measurement: gene expression by RNA-seq

Increased expression (100):
- NAV2 (neuron navigator 2)
- INTS6 (integrator complex subunit 6)
- VCL (vinculin)
- SDK1 (sidekick cell adhesion molecule 1)
- ASPH (aspartate beta-hydroxylase)
- CDH13 (cadherin 13)
- RAD51B (RAD51 paralog B)
- MACF1 (microtubule actin crosslinking factor 1)
- ANO1 (anoctamin 1)
- SLC5A3 (solute carrier family 5 member 3)
- DCBLD2 (discoidin, CUB and LCCL domain containing 2)
- DST (dystonin)
- GBE1 (1,4-alpha-glucan branching enzyme 1)
- FNDC3B (fibronectin type III domain containing 3B)
- BACE2 (beta-secretase 2)
- FLNB (filamin B)
- MRPS6 (mitochondrial ribosomal protein S6)
- RABGEF1 (RAB guanine nucleotide exchange factor 1)
- PTPRN2 (protein tyrosine phosphatase receptor type N2)
- AKAP12 (A-kinase anchoring protein 12)
- PPFIBP1 (PPFIB scaffold protein 1)
- KRT8 (keratin 8)
- RRM2 (ribonucleotide reductase regulatory subunit M2)
- LRMDA (leucine rich melanocyte differentiation associated)
- NFAT5 (nuclear factor of activated T cells 5)
- FNIP1 (folliculin interacting protein 1)
- AGAP1 (ArfGAP with GTPase domain, ankyrin repeat and PH domain 1)
- MYH9 (myosin heavy chain 9)
- EEF1A1 (eukaryotic translation elongation factor 1 alpha 1)
- ATAD2 (ATPase family AAA domain containing 2)
- HIVEP2 (HIVEP zinc finger 2)
- PCBP2 (poly(rC) binding protein 2)
- UTRN (utrophin)
- TBL1XR1 (TBL1X/Y related 1)
- SDC4 (syndecan 4)
- ZCCHC7 (zinc finger CCHC-type containing 7)
- ASAP2 (ArfGAP with SH3 domain, ankyrin repeat and PH domain 2)
- BIRC6 (baculoviral IAP repeat containing 6)
- EXOC4 (exocyst complex component 4)
- SPTAN1 (spectrin alpha, non-erythrocytic 1)
- HERC4 (HECT and RLD domain containing E3 ubiquitin protein ligase 4)
- SAMD4A (sterile alpha motif domain containing 4A)
- ETNK1 (ethanolamine kinase 1)
- ITPRID2 (ITPR interacting domain containing 2)
- ITCH (itchy E3 ubiquitin protein ligase)
- UBAP2 (ubiquitin associated protein 2)
- AHNAK (AHNAK nucleoprotein)
- POLA1 (DNA polymerase alpha 1, catalytic subunit)
- NUFIP2 (nuclear FMR1 interacting protein 2)
- SRPK2 (SRSF protein kinase 2)
- SEC31A (SEC31 homolog A, COPII component)
- MED13 (mediator complex subunit 13)
- LPP (LIM domain containing preferred translocation partner in lipoma)
- SQSTM1 (sequestosome 1)
- AKAP13 (A-kinase anchoring protein 13)
- SEPTIN9 (septin 9)
- TIMP2 (TIMP metallopeptidase inhibitor 2)
- PICALM (phosphatidylinositol binding clathrin assembly protein)
- NCAPG2 (non-SMC condensin II complex subunit G2)
- EIF4B (eukaryotic translation initiation factor 4B)
- CUX1 (cut like homeobox 1)
- TMF1 (TATA element modulatory factor 1)
- TNIK (TRAF2 and NCK interacting kinase)
- PDXDC1 (pyridoxal dependent decarboxylase domain containing 1)
- RCOR1 (REST corepressor 1)
- PTPRJ (protein tyrosine phosphatase receptor type J)
- PDLIM5 (PDZ and LIM domain 5)
- CHST11 (carbohydrate sulfotransferase 11)
- DSCAM (DS cell adhesion molecule)
- SPDYA (speedy/RINGO cell cycle regulator family member A)
- CEP128 (centrosomal protein 128)
- AFDN (afadin, adherens junction formation factor)
- SETX (senataxin)
- SPTBN1 (spectrin beta, non-erythrocytic 1)
- TPM3 (tropomyosin 3)
- OSBPL10 (oxysterol binding protein like 10)
- ARGLU1 (arginine and glutamate rich 1)
- ANKRD10 (ankyrin repeat domain 10)
- HUWE1 (HECT, UBA and WWE domain containing E3 ubiquitin protein ligase 1)
- UBR4 (ubiquitin protein ligase E3 component n-recognin 4)
- GLS2 (glutaminase 2)
- DOCK9 (dedicator of cytokinesis 9)
- ANLN (anillin, actin binding protein)
- ACTN1 (actinin alpha 1)
- GPATCH2L (G-patch domain containing 2 like)
- EZH2 (enhancer of zeste 2 polycomb repressive complex 2 subunit)
- VMP1 (vacuole membrane protein 1)
- EGFR (epidermal growth factor receptor)
- ESYT2 (extended synaptotagmin 2)
- KDM6A (lysine demethylase 6A)
- RBM33 (RNA binding motif protein 33)
- GOLGB1 (golgin B1)
- ABR (ABR activator of RhoGEF and GTPase)
- LIMS1 (LIM zinc finger domain containing 1)
- TAF1 (TATA-box binding protein associated factor 1)
- CNOT1 (CCR4-NOT transcription complex subunit 1)
- ARHGAP9 (Rho GTPase activating protein 9)
- GOLGA4 (golgin A4)
- OGDH (oxoglutarate dehydrogenase)
- RBP1 (retinol binding protein 1)

Decreased expression (100):
GAPDH, NKD1, TMSB10, RPS6, RPLP1, MT2A, RPL32, RPL12, RPLP2, RPS24, SYT1, RPL19, RPS19, EGR1, VIM, RPS23, RPL35A, RPL5, RPL23, SOX4, PGK1, RPL11, ACTN4, ITPR2, RPS4X,
EIF1, RPS3, RPLP0, SNTB1, RPL18, EZR, TOP2A, RPL36, RPL8, RPS13, CENPF, HNRNPA2B1, RPS21, RPL34, RPL37, RPL26, RPL36A, RPL27A, RACK1, SLC25A5, TXNIP, H3-3B, H1-0, ROBO2, RPL13A,
RPL28, LOC102724023, RPS11, RPS5, TMEM123, TPI1, RPL35, CBX3, EIF4A1, MT1X, SLC38A1, MYL12B, RPL7, MKI67, RPL9, HMGA1, SERPINE1, RPS12, FOXP1, RPS14, OXR1, KHDRBS1, CALM2, EEF2, ARL6IP1,
RPS20, HMGB1, RPS29, NACA, RPS8, HSPD1, SEMA3A, NUCKS1, RPL31, GARS1, RPS15, ANKRD1, YBX1, YBX3, TGFBR2, MAN1A1, RPS27A, PFN1, CALM1, TUBB, DUSP6, RPS16, SEC61G, NIPBL, NAP1L1

Gene list: Cytarabine (hydrochloride)_SW480
Cytarabine (hydrochloride) perturbation in SW480 cell line (Tahoe Therapeutics)
